CPC006 SW620 6H-emetine dihydrochloride hydrate (74)-0.63
Homo sapiens, Enrichr library LINCS L1000 Chem Pert

Set type: genes differentially expressed after treatment with a drug or compound
Resource: https://clue.io/

Up-regulated or higher (31):
- BCL7A (BAF chromatin remodeling complex subunit BCL7A)
- LHCGR (luteinizing hormone/choriogonadotropin receptor)
- REEP5 (receptor accessory protein 5)
- EHD1 (EH domain containing 1)
- ATP6V1F (ATPase H+ transporting V1 subunit F)
- LPGAT1 (lysophosphatidylglycerol acyltransferase 1)
- EIF4B (eukaryotic translation initiation factor 4B)
- PRPF4 (pre-mRNA splicing tri-snRNP complex factor PRPF4)
- FGFR2 (fibroblast growth factor receptor 2)
- WWC2 (WW and C2 domain containing 2)
- EPOR (erythropoietin receptor)
- CEMIP2 (cell migration inducing hyaluronidase 2)
- CFLAR (CASP8 and FADD like apoptosis regulator)
- NRAS (NRAS proto-oncogene, GTPase)
- AAK1 (AP2 associated kinase 1)
- KRIT1 (KRIT1 ankyrin repeat containing)
- HOXA10 (homeobox A10)
- DNAH3 (dynein axonemal heavy chain 3)
- CDC40 (cell division cycle 40)
- GABBR2 (gamma-aminobutyric acid type B receptor subunit 2)
- DNTTIP2 (deoxynucleotidyltransferase terminal interacting protein 2)
- DLEC1 (DLEC1 cilia and flagella associated protein)
- AP1M2 (adaptor related protein complex 1 subunit mu 2)
- USP7 (ubiquitin specific peptidase 7)
- C6orf62 (chromosome 6 open reading frame 62)
- CD84 (CD84 molecule)
- RAI14 (retinoic acid induced 14)
- EXTL1 (exostosin like glycosyltransferase 1)
- GZMA (granzyme A)
- CAV1 (caveolin 1)
- EDEM1 (ER degradation enhancing alpha-mannosidase like protein 1)

Down-regulated or lower (49):
ACRV1, ADGRE5, ALOX5AP, AOAH, ASB8, BABAM2, BMP3, C1orf56, CALCRL, CAPN10, CAPRIN1, CCDC40, CHD7, CLN3, CNOT6, COPS8, DAPK1, DNAJC6, DPF2, EAF2, HDGFL3, HGD, HRH1, IDS, IGHM,
IL12A, ITPK1, KCNQ1DN, KIF3B, KLHL26, LSM14A, MARS1, MELK, NALF2, NPAS2, NPRL3, NRF1, PKLR, SMYD3, SOS2, SPICE1, SYNRG, TAF6, TAPBPL, TBC1D1, TBC1D16, TJP3, TM2D3, TRAM2
